# CPC012 A549 6H-trichostatin a-10.0

Organism: Homo sapiens
Source: Enrichr library LINCS L1000 Chem Pert
Set type: genes differentially expressed after treatment with a drug or compound
Resource: https://clue.io/

Up-regulated or higher (103):
- AHCYL2 (adenosylhomocysteinase like 2)
- AKR1C2 (aldo-keto reductase family 1 member C2)
- ALAS1 (5'-aminolevulinate synthase 1)
- ALDOB (aldolase, fructose-bisphosphate B)
- ANGEL2 (angel homolog 2)
- APBB2 (amyloid beta precursor protein binding family B member 2)
- APLNR (apelin receptor)
- APRT (adenine phosphoribosyltransferase)
- ARL4C (ARF like GTPase 4C)
- ATP2B2 (ATPase plasma membrane Ca2+ transporting 2)
- ATP5MG (ATP synthase membrane subunit g)
- ATP6V0A1 (ATPase H+ transporting V0 subunit a1)
- ATP6V0A2 (ATPase H+ transporting V0 subunit a2)
- ATXN2 (ataxin 2)
- BBIP1 (BBSome interacting protein 1)
- BCL6 (BCL6 transcription repressor)
- BNIP3 (BCL2 interacting protein 3)
- BTF3P11 (basic transcription factor 3 pseudogene 11)
- C2CD2L (C2CD2 like)
- C9orf40 (chromosome 9 open reading frame 40)
- CACNA1D (calcium voltage-gated channel subunit alpha1 D)
- CACNB2 (calcium voltage-gated channel auxiliary subunit beta 2)
- CALCRL (calcitonin receptor like receptor)
- CCKBR (cholecystokinin B receptor)
- CCNA1 (cyclin A1)
- CCNA2 (cyclin A2)
- CCNF (cyclin F)
- CD2BP2 (CD2 cytoplasmic tail binding protein 2)
- CD40 (CD40 molecule)
- CD80 (CD80 molecule)
- CDO1 (cysteine dioxygenase type 1)
- CHERP (calcium homeostasis endoplasmic reticulum protein)
- CHRDL1 (chordin like 1)
- CIB2 (calcium and integrin binding family member 2)
- CLASP2 (cytoplasmic linker associated protein 2)
- CLEC4A (C-type lectin domain family 4 member A)
- COL18A1 (collagen type XVIII alpha 1 chain)
- COL1A1 (collagen type I alpha 1 chain)
- CS (citrate synthase)
- CSAD (cysteine sulfinic acid decarboxylase)
- CYP2A7 (cytochrome P450 family 2 subfamily A member 7)
- CYP2E1 (cytochrome P450 family 2 subfamily E member 1)
- DAPK1 (death associated protein kinase 1)
- DDX52 (DExD-box helicase 52)
- DHRS12 (dehydrogenase/reductase 12)
- DLEC1 (DLEC1 cilia and flagella associated protein)
- DMTN (dematin actin binding protein)
- DNAH3 (dynein axonemal heavy chain 3)
- DNASE1L3 (deoxyribonuclease 1L3)
- DNMT3L (DNA methyltransferase 3 like)
- DST (dystonin)
- EBP (EBP cholestenol delta-isomerase)
- ELK1 (ETS transcription factor ELK1)
- ELP4 (elongator acetyltransferase complex subunit 4)
- EMG1 (EMG1 N1-specific pseudouridine methyltransferase)
- EPOR (erythropoietin receptor)
- FBXO24 (F-box protein 24)
- FLII (FLII actin remodeling protein)
- FOSL2 (FOS like 2, AP-1 transcription factor subunit)
- FRS2 (fibroblast growth factor receptor substrate 2)
- GABBR2 (gamma-aminobutyric acid type B receptor subunit 2)
- GHR (growth hormone receptor)
- GNAI2 (G protein subunit alpha i2)
- GNAI3 (G protein subunit alpha i3)
- GNAT1 (G protein subunit alpha transducin 1)
- GOLGA1 (golgin A1)
- GTF2H3 (general transcription factor IIH subunit 3)
- H2AX (H2A.X variant histone)
- HAB1
- HBS1L (HBS1 like translational GTPase)
- HERC6 (HECT and RLD domain containing E3 ubiquitin protein ligase family member 6)
- HSPH1 (heat shock protein family H (Hsp110) member 1)
- HTR5A (5-hydroxytryptamine receptor 5A)
- IFI44L (interferon induced protein 44 like)
- IGHM (immunoglobulin heavy constant mu)
- ITIH3 (inter-alpha-trypsin inhibitor heavy chain 3)
- JAG2 (jagged canonical Notch ligand 2)
- KCNK10 (potassium two pore domain channel subfamily K member 10)
- KHDRBS3 (KH RNA binding domain containing, signal transduction associated 3)
- KRIT1 (KRIT1 ankyrin repeat containing)
- MAP3K4 (mitogen-activated protein kinase kinase kinase 4)
- MCOLN1 (mucolipin TRP cation channel 1)
- MELK (maternal embryonic leucine zipper kinase)
- NPEPL1 (aminopeptidase like 1)
- NPM1 (nucleophosmin 1)
- NPY (neuropeptide Y)
- NRG1 (neuregulin 1)
- PAGR1 (PAXIP1 associated glutamate rich protein 1)
- PNLIPRP2 (pancreatic lipase related protein 2 (gene/pseudogene))
- PRY (PTPN13 like Y-linked)
- REEP4 (receptor accessory protein 4)
- RELB (RELB proto-oncogene, NF-kB subunit)
- RETREG2 (reticulophagy regulator family member 2)
- RNH1 (ribonuclease/angiogenin inhibitor 1)
- RPA1 (replication protein A1)
- RREB1 (ras responsive element binding protein 1)
- ST3GAL6 (ST3 beta-galactoside alpha-2,3-sialyltransferase 6)
- TFCP2 (transcription factor CP2)
- TM4SF1 (transmembrane 4 L six family member 1)
- VCAM1 (vascular cell adhesion molecule 1)
- XK (X-linked Kx blood group antigen, Kell and VPS13A binding protein)
- ZNF83 (zinc finger protein 83)
- ZNF862 (zinc finger protein 862)

Down-regulated or lower (81):
- TBC1D1 (TBC1 domain family member 1)
- ACTR2 (actin related protein 2)
- CASKIN2 (CASK interacting protein 2)
- AIMP2 (aminoacyl tRNA synthetase complex interacting multifunctional protein 2)
- DOCK6 (dedicator of cytokinesis 6)
- TRIO (trio Rho guanine nucleotide exchange factor)
- DNAH17 (dynein axonemal heavy chain 17)
- ZNF148 (zinc finger protein 148)
- BET1 (Bet1 golgi vesicular membrane trafficking protein)
- ACSBG1 (acyl-CoA synthetase bubblegum family member 1)
- CDK10 (cyclin dependent kinase 10)
- SLF2 (SMC5/6 complex localization factor 2)
- LYRM1 (LYR motif containing 1)
- KCNA6 (potassium voltage-gated channel subfamily A member 6)
- ANKRD12 (ankyrin repeat domain 12)
- SH3BP5 (SH3 domain binding protein 5)
- RAC2 (Rac family small GTPase 2)
- EIF1AX (eukaryotic translation initiation factor 1A X-linked)
- XBP1 (X-box binding protein 1)
- B3GALT1 (beta-1,3-galactosyltransferase 1)
- P3H2 (prolyl 3-hydroxylase 2)
- ERLIN1 (ER lipid raft associated 1)
- EIF4A1 (eukaryotic translation initiation factor 4A1)
- MOG (myelin oligodendrocyte glycoprotein)
- INPP5D (inositol polyphosphate-5-phosphatase D)
- ALDH3A2 (aldehyde dehydrogenase 3 family member A2)
- CACNA1I (calcium voltage-gated channel subunit alpha1 I)
- EYA2 (EYA transcriptional coactivator and phosphatase 2)
- CLN3 (CLN3 lysosomal/endosomal transmembrane protein, battenin)
- METTL4 (methyltransferase 4, N6-adenosine)
- DMAC2L (distal membrane arm assembly component 2 like)
- ALDOB (aldolase, fructose-bisphosphate B)
- ECEL1 (endothelin converting enzyme like 1)
- ALX3 (ALX homeobox 3)
- PRDX6 (peroxiredoxin 6)
- BBIP1 (BBSome interacting protein 1)
- ARHGAP25 (Rho GTPase activating protein 25)
- TIMM9 (translocase of inner mitochondrial membrane 9)
- EP300 (EP300 lysine acetyltransferase)
- PUS7L (pseudouridine synthase 7 like)
- FDFT1 (farnesyl-diphosphate farnesyltransferase 1)
- PCM1 (pericentriolar material 1)
- CDKN1C (cyclin dependent kinase inhibitor 1C)
- NALF2 (NALCN channel auxiliary factor 2)
- ZNF232 (zinc finger protein 232)
- HLA-DMA (major histocompatibility complex, class II, DM alpha)
- TSKU (tsukushi, small leucine rich proteoglycan)
- JMJD6 (jumonji domain containing 6, arginine demethylase and lysine hydroxylase)
- KCND3 (potassium voltage-gated channel subfamily D member 3)
- JPT2 (Jupiter microtubule associated homolog 2)
- BMP6 (bone morphogenetic protein 6)
- CAPZA2 (capping actin protein of muscle Z-line subunit alpha 2)
- GAPDH (glyceraldehyde-3-phosphate dehydrogenase)
- CDK5RAP3 (CDK5 regulatory subunit associated protein 3)
- MST1R (macrophage stimulating 1 receptor)
- CSN2 (casein beta)
- AASS (aminoadipate-semialdehyde synthase)
- RPAP1 (RNA polymerase II associated protein 1)
- EDA (ectodysplasin A)
- BAHCC1 (BAH domain and coiled-coil containing 1)
- CTRL (chymotrypsin like)
- CD81 (CD81 molecule)
- DNAI2 (dynein axonemal intermediate chain 2)
- AHSG (alpha 2-HS glycoprotein)
- USP14 (ubiquitin specific peptidase 14)
- LOC100170939
- RLBP1 (retinaldehyde binding protein 1)
- RFX5 (regulatory factor X5)
- CBS (cystathionine beta-synthase)
- LINC01565 (long independently transcribed non-coding RNA 1565)
- ERAP1 (endoplasmic reticulum aminopeptidase 1)
- CDHR1 (cadherin related family member 1)
- FKBP4 (FKBP prolyl isomerase 4)
- SGF29 (SAGA complex associated factor 29)
- AHSA1 (activator of HSP90 ATPase activity 1)
- LPGAT1 (lysophosphatidylglycerol acyltransferase 1)
- PLEKHH3 (pleckstrin homology, MyTH4 and FERM domain containing H3)
- ERGIC3 (ERGIC and golgi 3)
- NOC2L (NOC2 like nucleolar associated transcriptional repressor)
- ACTN2 (actinin alpha 2)
- PHKB (phosphorylase kinase regulatory subunit beta)
